Tirabrutinib_NCI-H2347
Homo sapiens, Harmonizome dataset Tahoe Therapeutics Tahoe 100M Perturbation Atlas

Tirabrutinib perturbation in NCI-H2347 cell line (Tahoe Therapeutics)

Set type: drug perturbation
Association: gene-drug perturbation associations by differential expression of gene following drug perturbation
Measurement: gene expression by RNA-seq

Increased expression (100):
NDRG1, FNDC3B, LPP, SAMD4A, EXT1, EFNA5, LIMCH1, ITGA2, TRIO, GRB10, NRIP1, MBOAT2, MYH9, ITCH, PPARD, ERBIN, MICAL3, ZSWIM6, AKAP13, POTEF, PTK2, MYO6, RCOR1, PDLIM5, VCL,
PLOD2, DTNA, FLNB, NAV2, VEGFA, FBXO32, MYO1E, UBE2H, RAI14, ABTB2, RAD51B, ENO2, SMURF1, P4HA1, TMF1, APLP2, AKAP9, IGFBP3, GOLGB1, ATP11A, FHIP1A, CTBP2, KMT2C, FNIP1, PLEC,
SEMA3B, ESYT2, MACF1, MAML2, CTNND1, TMEM165, GBE1, VMP1, MCTP2, TUFT1, RBM47, MCU, MSN, AGAP1, ABCA1, ATXN1, MDM2, FBXO34, PICALM, MYO5B, SMAD3, KDM2A, ARHGAP20, SCFD1, ATOSA,
FHIT, RALGPS2, OCLN, PRAG1, DOCK5, SBF2, EEF1A1, PGBD5, UBE2E1, LOXL2, CAB39, MAP3K9, GPRC5A, PTK2B, PPP1R13B, CCNY, BTBD9, FAM3C, ARHGEF3, RNF213, PRELID2, KDM6A, RUNX1, PRKCA, MACC1

Decreased expression (100):
- HSPA5 (heat shock protein family A (Hsp70) member 5)
- HSP90B1 (heat shock protein 90 beta family member 1)
- PTMA (prothymosin alpha)
- GAPDH (glyceraldehyde-3-phosphate dehydrogenase)
- FTL (ferritin light chain)
- S100A6 (S100 calcium binding protein A6)
- TMSB10 (thymosin beta 10)
- TPT1 (tumor protein, translationally-controlled 1)
- PABPC1 (poly(A) binding protein cytoplasmic 1)
- ERO1A (endoplasmic reticulum oxidoreductase 1 alpha)
- HMGA1 (high mobility group AT-hook 1)
- TMSB4X (thymosin beta 4 X-linked)
- UBC (ubiquitin C)
- S100A10 (S100 calcium binding protein A10)
- RPLP0 (ribosomal protein lateral stalk subunit P0)
- RPLP1 (ribosomal protein lateral stalk subunit P1)
- NUCKS1 (nuclear casein kinase and cyclin dependent kinase substrate 1)
- RAD21 (RAD21 cohesin complex component)
- CALM2 (calmodulin 2)
- RPL8 (ribosomal protein L8)
- RPL23 (ribosomal protein L23)
- NAMPT (nicotinamide phosphoribosyltransferase)
- RPL34 (ribosomal protein L34)
- YWHAZ (tyrosine 3-monooxygenase/tryptophan 5-monooxygenase activation protein zeta)
- CANX (calnexin)
- MT2A (metallothionein 2A)
- TOP2A (DNA topoisomerase II alpha)
- TM4SF1 (transmembrane 4 L six family member 1)
- RPL12 (ribosomal protein L12)
- NPM1 (nucleophosmin 1)
- RPS8 (ribosomal protein S8)
- ASPH (aspartate beta-hydroxylase)
- SLC38A1 (solute carrier family 38 member 1)
- RPS6 (ribosomal protein S6)
- RPL32 (ribosomal protein L32)
- HMGB2 (high mobility group box 2)
- GARS1 (glycyl-tRNA synthetase 1)
- BHLHE40 (basic helix-loop-helix family member e40)
- RPS19 (ribosomal protein S19)
- ANXA2 (annexin A2)
- RPS3 (ribosomal protein S3)
- RPL35A (ribosomal protein L35a)
- ARL6IP1 (ARL6 interacting reticulophagy regulator 1)
- CALR (calreticulin)
- RPLP2 (ribosomal protein lateral stalk subunit P2)
- HNRNPA2B1 (heterogeneous nuclear ribonucleoprotein A2/B1)
- RPL19 (ribosomal protein L19)
- EIF1 (eukaryotic translation initiation factor 1)
- FAM162A (family with sequence similarity 162 member A)
- ACTG1 (actin gamma 1)
- HSP90AB1 (heat shock protein 90 alpha family class B member 1)
- RPS27A (ribosomal protein S27a)
- YBX1 (Y-box binding protein 1)
- G0S2 (G0/G1 switch 2)
- SQSTM1 (sequestosome 1)
- NAP1L1 (nucleosome assembly protein 1 like 1)
- GNAS (GNAS complex locus)
- ERC2 (ELKS/RAB6-interacting/CAST family member 2)
- MAP4K5 (mitogen-activated protein kinase kinase kinase kinase 5)
- RPS24 (ribosomal protein S24)
- RACK1 (receptor for activated C kinase 1)
- HSP90AA1 (heat shock protein 90 alpha family class A member 1)
- EPCAM (epithelial cell adhesion molecule)
- RPS14 (ribosomal protein S14)
- VIM (vimentin)
- RPS23 (ribosomal protein S23)
- KRT7 (keratin 7)
- HIF1A (hypoxia inducible factor 1 subunit alpha)
- CCNI (cyclin I)
- RPS13 (ribosomal protein S13)
- ALCAM (activated leukocyte cell adhesion molecule)
- PGK1 (phosphoglycerate kinase 1)
- PLAU (plasminogen activator, urokinase)
- CCND1 (cyclin D1)
- LAMB3 (laminin subunit beta 3)
- TAF1D (TATA-box binding protein associated factor, RNA polymerase I subunit D)
- RPL27A (ribosomal protein L27a)
- DEK (DEK proto-oncogene)
- DCBLD2 (discoidin, CUB and LCCL domain containing 2)
- CALM1 (calmodulin 1)
- MARCHF6 (membrane associated ring-CH-type finger 6)
- RPL7 (ribosomal protein L7)
- TXNRD1 (thioredoxin reductase 1)
- RPL26 (ribosomal protein L26)
- IFITM3 (interferon induced transmembrane protein 3)
- RPL9 (ribosomal protein L9)
- ANLN (anillin, actin binding protein)
- TKT (transketolase)
- RPL28 (ribosomal protein L28)
- ENO1 (enolase 1)
- RPL18 (ribosomal protein L18)
- NFKBIA (NFKB inhibitor alpha)
- LAMC2 (laminin subunit gamma 2)
- ATP1B1 (ATPase Na+/K+ transporting subunit beta 1)
- AHNAK (AHNAK nucleoprotein)
- RLF (RLF zinc finger)
- PDIA4 (protein disulfide isomerase family A member 4)
- BZW1 (basic leucine zipper and W2 domains 1)
- S100A9 (S100 calcium binding protein A9)
- RPS25 (ribosomal protein S25)
